Organism: Homo sapiens
Source: Enrichr library LINCS L1000 Chem Pert
Set type: genes differentially expressed after treatment with a drug or compound
Resource: https://clue.io/

Up-regulated or higher (81):
- BTF3 (basic transcription factor 3)
- CHST5 (carbohydrate sulfotransferase 5)
- THAP11 (THAP domain containing 11)
- DNAH9 (dynein axonemal heavy chain 9)
- GLO1 (glyoxalase I)
- SPPL2B (signal peptide peptidase like 2B)
- PHGDH (phosphoglycerate dehydrogenase)
- DICER1 (dicer 1, ribonuclease III)
- SOD2 (superoxide dismutase 2)
- BSPRY (B-box and SPRY domain containing)
- PRKAG2 (protein kinase AMP-activated non-catalytic subunit gamma 2)
- NREP (neuronal regeneration related protein)
- ZNF586 (zinc finger protein 586)
- SPATA6 (spermatogenesis associated 6)
- CMC2 (C-X9-C motif containing 2)
- ACTN2 (actinin alpha 2)
- ZNF287 (zinc finger protein 287)
- NQO2 (N-ribosyldihydronicotinamide:quinone dehydrogenase 2)
- CNTN1 (contactin 1)
- ABCC2 (ATP binding cassette subfamily C member 2)
- FSCN1 (fascin actin-bundling protein 1)
- CENPC (centromere protein C)
- RPL31 (ribosomal protein L31)
- MVB12B (multivesicular body subunit 12B)
- MELK (maternal embryonic leucine zipper kinase)
- GYG1 (glycogenin 1)
- ABL1 (ABL proto-oncogene 1, non-receptor tyrosine kinase)
- SSBP2 (single stranded DNA binding protein 2)
- IL17RC (interleukin 17 receptor C)
- SRGN (serglycin)
- GID8 (GID complex subunit 8 homolog)
- AURKA (aurora kinase A)
- BATF (basic leucine zipper ATF-like transcription factor)
- NXT1 (nuclear transport factor 2 like export factor 1)
- AMZ2 (archaelysin family metallopeptidase 2)
- HADHA (hydroxyacyl-CoA dehydrogenase trifunctional multienzyme complex subunit alpha)
- CNDP2 (carnosine dipeptidase 2)
- SLC30A10 (solute carrier family 30 member 10)
- EML3 (EMAP like 3)
- C5 (complement C5)
- FRS3 (fibroblast growth factor receptor substrate 3)
- FNBP1 (formin binding protein 1)
- ARHGEF6 (Rac/Cdc42 guanine nucleotide exchange factor 6)
- POP5 (POP5 ribonuclease P/MRP subunit)
- IGHM (immunoglobulin heavy constant mu)
- FICD (FIC domain protein adenylyltransferase)
- RPA2 (replication protein A2)
- CORO1A (coronin 1A)
- PODXL (podocalyxin like)
- POLR3F (RNA polymerase III subunit F)
- PLSCR4 (phospholipid scramblase 4)
- PTMA (prothymosin alpha)
- SESN1 (sestrin 1)
- CCL25 (C-C motif chemokine ligand 25)
- BARX1 (BARX homeobox 1)
- CD59 (CD59 molecule (CD59 blood group))
- G6PC2 (glucose-6-phosphatase catalytic subunit 2)
- RFPL2 (ret finger protein like 2)
- HSD17B11 (hydroxysteroid 17-beta dehydrogenase 11)
- PLXNA1 (plexin A1)
- KNL1 (kinetochore scaffold 1)
- DSG2 (desmoglein 2)
- HSP90B1 (heat shock protein 90 beta family member 1)
- IL20RA (interleukin 20 receptor subunit alpha)
- FGA (fibrinogen alpha chain)
- RITA1 (RBPJ interacting and tubulin associated 1)
- HSPH1 (heat shock protein family H (Hsp110) member 1)
- ENSA (endosulfine alpha)
- SQLE (squalene epoxidase)
- IFT81 (intraflagellar transport 81)
- CYP1A2 (cytochrome P450 family 1 subfamily A member 2)
- CRTAP (cartilage associated protein)
- STIMATE (STIM activating enhancer)
- RFX1 (regulatory factor X1)
- CFAP410 (cilia and flagella associated protein 410)
- RASGRP2 (RAS guanyl releasing protein 2)
- SNAPC3 (small nuclear RNA activating complex polypeptide 3)
- RIMS2 (regulating synaptic membrane exocytosis 2)
- EPN2 (epsin 2)
- SLC38A6 (solute carrier family 38 member 6)
- PLXNB1 (plexin B1)

Down-regulated or lower (65):
ABCC8, ACOX1, ADAM28, ADAR, ADK, ALOX5AP, ALPL, ANK2, APOA1, ARHGAP33, ARIH1, ASCL1, BLCAP, CACNA1I, CCDC33, CCL5, CD27, CD47, CDC14B, CDC27, CLEC7A, CNPPD1, COX7A2, COX7B, CPNE6,
CSNK1A1, DNAH6, DPT, EHMT1, EI24, EIF5A, ENPP1, FMO2, FRS2, GFPT1, H2BC8, HAT1, HBB, HLA-DRA, HSD17B12, HSP90B1, IFNGR1, IGFBP6, IGHM, IL13RA1, ITCH, ITIH4, KDR, KIF22, LBP,
LINC01565, MAPKBP1, MISP, NFIB, NRF1, NRIP1, PPFIBP2, RASA1, RELB, SEC63, SLC17A7, SPAG7, TALDO1, TFDP1, TMEM230

Set: CPC014 HCC515 6H-s1142-10.0
